Organism: Homo sapiens
Source: Enrichr library LINCS L1000 Chem Pert
Set type: genes differentially expressed after treatment with a drug or compound
Resource: https://clue.io/

Up-regulated or higher (78):
- A4GALT (alpha 1,4-galactosyltransferase (P1PK blood group))
- ADAMTS8 (ADAM metallopeptidase with thrombospondin type 1 motif 8)
- ALDH6A1 (aldehyde dehydrogenase 6 family member A1)
- ALG12 (ALG12 alpha-1,6-mannosyltransferase)
- ALPK1 (alpha kinase 1)
- ATP2B1 (ATPase plasma membrane Ca2+ transporting 1)
- BAHCC1 (BAH domain and coiled-coil containing 1)
- CASC3 (CASC3 exon junction complex subunit)
- CASP1 (caspase 1)
- CCND2 (cyclin D2)
- CCNF (cyclin F)
- CDC45 (cell division cycle 45)
- CUL5 (cullin 5)
- CWH43 (cell wall biogenesis 43 C-terminal homolog)
- CYP2A7P1 (cytochrome P450 family 2 subfamily A member 7 pseudogene 1)
- CYP4A11 (cytochrome P450 family 4 subfamily A member 11)
- CYP51A1 (cytochrome P450 family 51 subfamily A member 1)
- DDB1 (damage specific DNA binding protein 1)
- DICER1 (dicer 1, ribonuclease III)
- DNAJC24 (DnaJ heat shock protein family (Hsp40) member C24)
- DNM1L (dynamin 1L)
- DR1 (down-regulator of transcription 1)
- DUSP14 (dual specificity phosphatase 14)
- EIF3K (eukaryotic translation initiation factor 3 subunit K)
- EPS15 (epidermal growth factor receptor pathway substrate 15)
- GINS3 (GINS complex subunit 3)
- GSAP (gamma-secretase activating protein)
- GUF1 (GTP binding elongation factor GUF1)
- HUNK (hormonally up-regulated Neu-associated kinase)
- IL6ST (interleukin 6 cytokine family signal transducer)
- IRS4 (insulin receptor substrate 4)
- KCNS3 (potassium voltage-gated channel modifier subfamily S member 3)
- KDM4A (lysine demethylase 4A)
- KLK8 (kallikrein related peptidase 8)
- LHFPL6 (LHFPL tetraspan subfamily member 6)
- LIG3 (DNA ligase 3)
- LIMCH1 (LIM and calponin homology domains 1)
- LMO4 (LIM domain only 4)
- LOC220594
- LY75 (lymphocyte antigen 75)
- MCFD2 (multiple coagulation factor deficiency 2, ER cargo receptor complex subunit)
- NOX4 (NADPH oxidase 4)
- NPFFR1 (neuropeptide FF receptor 1)
- NPM1 (nucleophosmin 1)
- NRXN2 (neurexin 2)
- NSUN5P1 (NSUN5 pseudogene 1)
- OLFML2B (olfactomedin like 2B)
- PDE4DIP (phosphodiesterase 4D interacting protein)
- PIGF (phosphatidylinositol glycan anchor biosynthesis class F)
- PIP (prolactin induced protein)
- PIP4K2A (phosphatidylinositol-5-phosphate 4-kinase type 2 alpha)
- POLDIP3 (DNA polymerase delta interacting protein 3)
- POLR1HASP (POLR1H antisense, pseudogene)
- PPP1R17 (protein phosphatase 1 regulatory subunit 17)
- PROM1 (prominin 1)
- PRR14 (proline rich 14)
- RBPMS (RNA binding protein, mRNA processing factor)
- SERPINA6 (serpin family A member 6)
- SERPINE1 (serpin family E member 1)
- SRSF11 (serine and arginine rich splicing factor 11)
- SYNRG (synergin gamma)
- TALDO1 (transaldolase 1)
- TANC2 (tetratricopeptide repeat, ankyrin repeat and coiled-coil containing 2)
- TAPBPL (TAP binding protein like)
- TMEM63A (transmembrane protein 63A)
- TNFAIP8 (TNF alpha induced protein 8)
- TOX4 (TOX high mobility group box family member 4)
- ZNF83 (zinc finger protein 83)
- ZNF839 (zinc finger protein 839)
- ZNF84 (zinc finger protein 84)
- ZNF93 (zinc finger protein 93)
- ZNHIT1 (zinc finger HIT-type containing 1)
- ZNRF4 (zinc and ring finger 4)
- ZP2 (zona pellucida glycoprotein 2)
- ZPBP (zona pellucida binding protein)
- ZRSR2 (zinc finger CCCH-type, RNA binding motif and serine/arginine rich 2)
- ZSCAN12 (zinc finger and SCAN domain containing 12)
- ZYX (zyxin)

Down-regulated or lower (113):
- CDK10 (cyclin dependent kinase 10)
- SKP1 (S-phase kinase associated protein 1)
- COPZ2 (coat protein complex I subunit zeta 2)
- BIRC2 (baculoviral IAP repeat containing 2)
- CHD3 (chromodomain helicase DNA binding protein 3)
- CACNA1I (calcium voltage-gated channel subunit alpha1 I)
- GPRASP3 (G protein-coupled receptor associated sorting protein family member 3)
- CD7 (CD7 molecule)
- KIAA0753 (KIAA0753)
- AURKA (aurora kinase A)
- FAM120A (family with sequence similarity 120 member A)
- TMEM230 (transmembrane protein 230)
- TENT4A (terminal nucleotidyltransferase 4A)
- PYGL (glycogen phosphorylase L)
- COASY (Coenzyme A synthase)
- FOSL1 (FOS like 1, AP-1 transcription factor subunit)
- DAXX (death domain associated protein)
- ADGRB3 (adhesion G protein-coupled receptor B3)
- ST6GALNAC2 (ST6 N-acetylgalactosaminide alpha-2,6-sialyltransferase 2)
- CNOT8 (CCR4-NOT transcription complex subunit 8)
- UBE2J1 (ubiquitin conjugating enzyme E2 J1)
- CYP2D6 (cytochrome P450 family 2 subfamily D member 6 (gene/pseudogene))
- HCG4 (HLA complex group 4)
- PGM1 (phosphoglucomutase 1)
- DNAJC4 (DnaJ heat shock protein family (Hsp40) member C4)
- TNFRSF4 (TNF receptor superfamily member 4)
- BID (BH3 interacting domain death agonist)
- CTSS (cathepsin S)
- IQGAP1 (IQ motif containing GTPase activating protein 1)
- ATP6V1D (ATPase H+ transporting V1 subunit D)
- HEMK1 (HemK methyltransferase 1, mitochondrial release factors N(5)-glutamine)
- ACTL8 (actin like 8)
- CD86 (CD86 molecule)
- CALD1 (caldesmon 1)
- CIAO3 (cytosolic iron-sulfur assembly component 3)
- DSP (desmoplakin)
- HDGFL3 (HDGF like 3)
- ASCL1 (achaete-scute family bHLH transcription factor 1)
- ASS1 (argininosuccinate synthase 1)
- APMAP (adipocyte plasma membrane associated protein)
- ATRX (ATRX chromatin remodeler)
- CRB1 (crumbs cell polarity complex component 1)
- BTC (betacellulin)
- ATP9A (ATPase phospholipid transporting 9A)
- GGA1 (golgi associated, gamma adaptin ear containing, ARF binding protein 1)
- NALF2 (NALCN channel auxiliary factor 2)
- ADRA1A (adrenoceptor alpha 1A)
- FERMT2 (FERM domain containing kindlin 2)
- ARMH3 (armadillo like helical domain containing 3)
- CALM1 (calmodulin 1)
- GUK1 (guanylate kinase 1)
- GORASP2 (golgi reassembly stacking protein 2)
- EMX1 (empty spiracles homeobox 1)
- GNG5 (G protein subunit gamma 5)
- THAP11 (THAP domain containing 11)
- ARG2 (arginase 2)
- B4GALT3 (beta-1,4-galactosyltransferase 3)
- HNRNPH2 (heterogeneous nuclear ribonucleoprotein H2)
- BBS4 (Bardet-Biedl syndrome 4)
- DIAPH1 (diaphanous related formin 1)
- ESRRA (estrogen related receptor alpha)
- ASB1 (ankyrin repeat and SOCS box containing 1)
- TERT (telomerase reverse transcriptase)
- CHD8 (chromodomain helicase DNA binding protein 8)
- BCAT2 (branched chain amino acid transaminase 2)
- CAPN10 (calpain 10)
- PLOD3 (procollagen-lysine,2-oxoglutarate 5-dioxygenase 3)
- CYP3A43 (cytochrome P450 family 3 subfamily A member 43)
- ENPP1 (ectonucleotide pyrophosphatase/phosphodiesterase 1)
- MISP (mitotic spindle positioning)
- ABHD2 (abhydrolase domain containing 2, acylglycerol lipase)
- PLXND1 (plexin D1)
- ESS2 (ess-2 spliceosome associated protein)
- ALPG (alkaline phosphatase, germ cell)
- SOCS2 (suppressor of cytokine signaling 2)
- KEAP1 (kelch like ECH associated protein 1)
- ARRB2 (arrestin beta 2)
- ARHGAP35 (Rho GTPase activating protein 35)
- CCL5 (C-C motif chemokine ligand 5)
- HLA-DRA (major histocompatibility complex, class II, DR alpha)
- CD8B (CD8 subunit beta)
- STAT5B (signal transducer and activator of transcription 5B)
- KIFBP (kinesin family binding protein)
- GTF2E2 (general transcription factor IIE subunit 2)
- ZNF148 (zinc finger protein 148)
- CARMIL1 (capping protein regulator and myosin 1 linker 1)
- CAPN9 (calpain 9)
- BLCAP (BLCAP apoptosis inducing factor)
- GABRA4 (gamma-aminobutyric acid type A receptor subunit alpha4)
- CASKIN2 (CASK interacting protein 2)
- AQP1 (aquaporin 1 (Colton blood group))
- DNAJC12 (DnaJ heat shock protein family (Hsp40) member C12)
- HGD (homogentisate 1,2-dioxygenase)
- DSG2 (desmoglein 2)
- BRCA2 (BRCA2 DNA repair associated)
- ADAMTS9 (ADAM metallopeptidase with thrombospondin type 1 motif 9)
- CREBL2 (cAMP responsive element binding protein like 2)
- XBP1 (X-box binding protein 1)
- TARBP1 (tRNA guanosine 2 -O-methyltransferase TARBP1)
- ELK4 (ETS transcription factor ELK4)
- DUSP3 (dual specificity phosphatase 3)
- C1QB (complement C1q B chain)
- FOXG1 (forkhead box G1)
- ECEL1 (endothelin converting enzyme like 1)
- ATF4 (activating transcription factor 4)
- APEH (acylaminoacyl-peptide hydrolase)
- UTP25 (UTP25 small subunit processome component)
- CDC14B (cell division cycle 14B)
- PROS1 (protein S)
- DEGS1 (delta 4-desaturase, sphingolipid 1)
- CEP135 (centrosomal protein 135)
- GFI1B (growth factor independent 1B transcriptional repressor)
- ATXN7L1 (ataxin 7 like 1)

Set: CPC014 A549 24H-m9948-10.0
